# STAT6 (DataSet_01_50)

Organism: Homo sapiens
Source: KnockTF
Method: differential expression after knockdown or knockout of a transcription factor or cofactor; direction is not given

Most changed genes, in the source's order (500):
CACNG5, CIRBP-AS1, PPP1R9B, NBR1, TMCC2, CCDC172, ARID1B, GABRA3, KIF1A, SV2B, CACNA1C, CACNA1G, ARHGAP25, NOL9, TEDDM1, ANKRD19P, MS4A4A, PTAFR, MPL, CDKN2A-AS1, OR1D2, GAB1, DSG1, CYP24A1, FGF21,
TTBK2, KCNJ10, HOXD10, LDLRAD2, ASB4, ZBTB16, SLC35E2A, ENPP7, LOC388906, SIX2, ST8SIA2, DOK2, IGSF10, C22orf15, ADGRD2, GPR142, LHCGR, CNIH3, VPREB1, BATF2, VSIG4, FUT1, TRH, WFDC5, TRIM34,
GPX6, PRDM16, S100A8, ABCB11, FBXO40, LYLDT1, TLX3, CYP4F3, RASL12, RGS6, LGI1, BTLA, LRRC43, NUP210L, ESAM, NOTCH4, SLC9A3, ZNF404, SLC30A10, PROM2, ELOVL3, HAMP, SEC14L5, TBC1D1, ALX3,
MESD, CHCT1, SGCD, OR51E2, PIP, NECTIN4, CLC, ZCCHC2, PYGO1, ASH1L, BARX1, KCNRG, CDO1, ALOXE3, YBX2, TSGA10IP, ERICH3, LRRC8C-DT, ZNF556, KLHDC8A, KRTAP12-1, HTRA3, ATP10A, CYP2J2, ILDR1,
HCG9, TNFRSF13B, GPSM3, OR8G1, VPS13D, INPP5B, IRX6, UNC5B, AOAH, CCN4, CPEB1, RAX, WDTC1, LSMEM2, MLLT3, KCNK17, LYZL1, LOC374443, PGBDF, PLPP7, AKR1C4, PJVK, OR11H1, PFDN2, VIL1,
LOC284379, DNASE1L2, ITK, NFASC, C3orf36, TLN2, LIPE, ATP6V1G3, ZNF492, DSC1, PLEKHA8, MEFV, FAM9B, PPY, DKK1, NBEAL1, TMED6, POU6F1, OR8G2P, OR52W1, TCF7L1, FMO2, SIGLEC17P, TMEFF2, CDH15,
MMRN2, GPC5, NKG7, PXDC1, CMKLR1, NOL4L, NKX6-2, APOL1, FGF10, APOB, PADI3, RLN3, SPARCL1, PPP1R1B, PABIR3, ZNF628, FAT3, MTG2, HLA-DQA2, TRIM63, ZFP2, SEMA7A, FGF3, ATF7, NEURL2,
REM1, SYNGR4, PDGFD, DPEP3, NDP, LOC121952, HCST, TNNT3, TPD52L3, RFLNA, APC, APC2, ZFHX4, COL11A2, GRIN3B, COLEC12, ADAM30, EGFL8, TPPP, GHRHR, OR4D11, SPTBN4, UPB1, HYAL4, ZNF273,
LOC441177, ATOH7, SLC6A4, STAC3, GGTA1, FGF23, SP140, OCA2, KL, TEAD3, VNN2, IQCH, HBB, PLEKHH2, DEPDC4, ZCWPW1, TNS4, MYBL2, SHCBP1L, SNAP91, CIROZ, CSHL1, WDR97, SYT4, SLC1A1,
CBLN4, EPPIN, FGF17, TMPRSS12, COL22A1, RBP4, PROKR1, KCNV1, DEFB122, ZNF540, PCDH18, NPTX1, LINC00905, SLC25A31, RNF139, PBX4, CD52, MRGPRF, PTGER3, MBD5, DPP6, LOC342346, PXDN, BCAS1, TGFB1,
EFCAB13, CFAP92, TULP1, PHOSPHO1, RAB36, SLC22A8, FRAS1, TDRD10, GNLY, PLCE1, GPR34, SCARF2, IL17RE, LIX1, AMOTL2, GCNT3, TBKBP1, GMCL2, ATP11A, PHLDB3, H2AC8, OTOP2, H2BC10, CD1D, CDON,
TXNDC2, CACNG3, SPSB4, P2RX3, CFAP70, SLCO1B1, SNX21, MPEG1, SPMIP5, SH3BGRL2, H2AP, CD3G, GSTM5, GLUL, SSTR1, TMOD2, ZNF710, CUL7, KIT, HOXB3, TLX2, CIITA, MYH1, FLNC, DNAH5,
LOC400236, ARVCF, INPP5D, C17orf67, PRG4, DMBX1, GDF7, SEC14L2, RAB11B, TAS1R2, OTOP1, GHR, SGIP1, STING1, NUDT4, STMND1, DYNC1I1, OTOR, ETNPPL, DNM3, IFNL1, RETNLB, ACTN3, VANGL1, KRT26,
LCE5A, FOXN4, CSDC2, OR13A1, PTPRN2, SPATA13, KISS1, CLCN4, CLEC3A, PCGF3, MYOG, FABP4, HS3ST4, DDX6, RGS17, TBX10, SAMD3, SLC1A7, HOXC4, PEAK3, CFHR2, SLC24A3, MAP10, PCP2, APCDD1,
LARGE1, PADI2, LOC440925, ADAM2, TREML3P, ZNF415, TBC1D21, DISC1, ATP4A, IL13, PHETA2, GLRA1, PROKR2, GPR107, SLC5A10, CACNA2D4, TAS2R39, FNDC8, LY96, NAIP, FRZB, SPACA4, EML5, RIMS2, FAM81A,
CCDC85A, CTAG1B, IL13RA2, GRHL2, WNT7B, CCDC40, PEX12, GEM, LOC154449, ATP2A1, AGXT, UPK1A, RASSF4, ZNF592, FLJ90757, FPGS, ST7-AS1, PPP1R2C, TRIM36, SCIN, KCNJ1, ARHGAP29, SYT8, KCTD8, MMP10,
RTN4RL1, BMP7, CPA4, CHRNB2, LMOD1, DPT, HOXD4, FOXH1, NME9, LRP1, AMHR2, C3orf18, NID1, NIM1K, DRD2, INHBE, TSACC, FIGLA, LOC646324, SIRPD, PYGM, MGAT4A, HS6ST1, SLC13A2, LINC01465,
NAV1, MMP7, RAET1E, KCNAB1, ZNF517, UGT1A5, AFAP1L2, ABI3BP, LIN28B, CLSTN3, ITGA7, TIGD3, SLC6A16, CDK5R2, OR2T11, VENTX, TYROBP, SCG3, TTBK1, CPA2, ESX1, FLJ37201, AK8, PTPN7, AZGP1,
DGAT2, ATP8B1, SUMO4, CACNA1D, KLHL11, FBXO25, PIEZO2, BCL6B, CLCNKB, KCNS2, C14orf39, PCDHGB5, AHRR, ADGRG3, KCNC4, GJA8, IRX4, SERPINA1, HSD3B2, SPATA8, UCP3, FBXO43, TMEM63C, DNAJB7, KLF16,
ACOT11, SPATA31E1, RAB39A, SYNGR3, PIK3R5, COG8, PER1, HTR2B, TMC8, KIR2DS4, LOC220729, NEK11, REP15, H1-3, LGALS12, BTNL2, VAPB, FMOD, POLR2J2, LRRC19, VASP, DLX3, HMOX2, LGALS13, TEX35
